Gene set: CPC006 PC3 24H-sid 26681509-88.8
Species: Homo sapiens
Database: Enrichr library LINCS L1000 Chem Pert
Set type: genes differentially expressed after treatment with a drug or compound
Resource: https://clue.io/

Up-regulated or higher (107):
- AASS (aminoadipate-semialdehyde synthase)
- ABI2 (abl interactor 2)
- ACOX2 (acyl-CoA oxidase 2)
- ACOX3 (acyl-CoA oxidase 3, pristanoyl)
- ACSF2 (acyl-CoA synthetase family member 2)
- ADH5 (alcohol dehydrogenase 5 (class III), chi polypeptide)
- ADSL (adenylosuccinate lyase)
- AFF1 (ALF transcription elongation factor 1)
- AKAP13 (A-kinase anchoring protein 13)
- AMDHD2 (amidohydrolase domain containing 2)
- ANXA2P1 (annexin A2 pseudogene 1)
- APOBEC3G (apolipoprotein B mRNA editing enzyme catalytic subunit 3G)
- APOE (apolipoprotein E)
- APOOL (apolipoprotein O like)
- ARF6 (ARF GTPase 6)
- ARIH2 (ariadne RBR E3 ubiquitin protein ligase 2)
- ARL2BP (ARF like GTPase 2 binding protein)
- ASRGL1 (asparaginase and isoaspartyl peptidase 1)
- ATF1 (activating transcription factor 1)
- ATP1B1 (ATPase Na+/K+ transporting subunit beta 1)
- ATP6V0A2 (ATPase H+ transporting V0 subunit a2)
- AURKB (aurora kinase B)
- AZGP1P1 (AZGP1 pseudogene 1)
- BTF3P11 (basic transcription factor 3 pseudogene 11)
- C2CD5 (C2 calcium dependent domain containing 5)
- CA14 (carbonic anhydrase 14)
- CDC14A (cell division cycle 14A)
- CDH3 (cadherin 3)
- CDHR1 (cadherin related family member 1)
- CHAC1 (ChaC glutathione specific gamma-glutamylcyclotransferase 1)
- COIL (coilin)
- COL8A2 (collagen type VIII alpha 2 chain)
- CYP2W1 (cytochrome P450 family 2 subfamily W member 1)
- DBH (dopamine beta-hydroxylase)
- DBI (diazepam binding inhibitor, acyl-CoA binding protein)
- DCAF11 (DDB1 and CUL4 associated factor 11)
- DDX4 (DEAD-box helicase 4)
- DDX52 (DExD-box helicase 52)
- DHRS12 (dehydrogenase/reductase 12)
- DKC1 (dyskerin pseudouridine synthase 1)
- DNAJC6 (DnaJ heat shock protein family (Hsp40) member C6)
- DNMT3L (DNA methyltransferase 3 like)
- DPT (dermatopontin)
- DTNA (dystrobrevin alpha)
- DYNC1LI2 (dynein cytoplasmic 1 light intermediate chain 2)
- EDA (ectodysplasin A)
- EPS8 (EGFR pathway substrate 8, signaling adaptor)
- ERG (ETS transcription factor ERG)
- ERGIC3 (ERGIC and golgi 3)
- GCLC (glutamate-cysteine ligase catalytic subunit)
- GNAI3 (G protein subunit alpha i3)
- HAVCR1 (hepatitis A virus cellular receptor 1)
- HDC (histidine decarboxylase)
- HEBP1 (heme binding protein 1)
- HLF (HLF transcription factor, PAR bZIP family member)
- HLTF (helicase like transcription factor)
- HNRNPH3 (heterogeneous nuclear ribonucleoprotein H3)
- IDUA (alpha-L-iduronidase)
- IFT122 (intraflagellar transport 122)
- IGFBP1 (insulin like growth factor binding protein 1)
- IL17RC (interleukin 17 receptor C)
- IL1R2 (interleukin 1 receptor type 2)
- INF2 (inverted formin 2)
- ING1 (inhibitor of growth family member 1)
- INTS9 (integrator complex subunit 9)
- ITFG2 (integrin alpha FG-GAP repeat containing 2)
- ITGB3 (integrin subunit beta 3)
- KAT7 (lysine acetyltransferase 7)
- KHDRBS3 (KH RNA binding domain containing, signal transduction associated 3)
- KLHL26 (kelch like family member 26)
- LAP3 (leucine aminopeptidase 3)
- LIMCH1 (LIM and calponin homology domains 1)
- MAU2 (MAU2 sister chromatid cohesion factor)
- MELK (maternal embryonic leucine zipper kinase)
- MSX1 (msh homeobox 1)
- NALF2 (NALCN channel auxiliary factor 2)
- NARS1 (asparaginyl-tRNA synthetase 1)
- NEUROG3 (neurogenin 3)
- NOLC1 (nucleolar and coiled-body phosphoprotein 1)
- NOTCH1 (notch receptor 1)
- NPBWR2 (neuropeptides B and W receptor 2)
- NR2F6 (nuclear receptor subfamily 2 group F member 6)
- PMP22 (peripheral myelin protein 22)
- PMPCA (peptidase, mitochondrial processing subunit alpha)
- PNLIPRP2 (pancreatic lipase related protein 2 (gene/pseudogene))
- POLR2I (RNA polymerase II subunit I)
- PRC1 (protein regulator of cytokinesis 1)
- PRR14L (proline rich 14 like)
- PRY (PTPN13 like Y-linked)
- PTGDR (prostaglandin D2 receptor)
- PTK2B (protein tyrosine kinase 2 beta)
- RARB (retinoic acid receptor beta)
- RELB (RELB proto-oncogene, NF-kB subunit)
- RNF19A (ring finger protein 19A, RBR E3 ubiquitin protein ligase)
- RTN3 (reticulon 3)
- SNCA (synuclein alpha)
- SNHG20 (small nucleolar RNA host gene 20)
- ST3GAL6 (ST3 beta-galactoside alpha-2,3-sialyltransferase 6)
- TAF4 (TATA-box binding protein associated factor 4)
- TAFAZZIN (tafazzin, phospholipid-lysophospholipid transacylase)
- TBC1D1 (TBC1 domain family member 1)
- TJAP1 (tight junction associated protein 1)
- UBE2C (ubiquitin conjugating enzyme E2 C)
- XK (X-linked Kx blood group antigen, Kell and VPS13A binding protein)
- XPNPEP2 (X-prolyl aminopeptidase 2)
- ZNF148 (zinc finger protein 148)
- ZNF232 (zinc finger protein 232)

Down-regulated or lower (24):
APOOL, ASAP3, ASGR2, ATF4, ATP6V1A, AURKA, C2, CCDC33, CCDC40, CNTNAP1, EIF4EBP1, FGFR2, GABBR1, GATA3, GDPD5, IDH1, KIF14, LAMP5, LINC00652, PAFAH1B3, SSTR3, STMN1, USP7, ZNF862
